Gene list: NTPCR
Species: Homo sapiens
Database: Enrichr library LINCS L1000 CRISPR KO Consensus Sigs
Set type: genes differentially expressed after knockdown, knockout, mutation or overexpression of the named gene
Resource: https://maayanlab.cloud/sigcom-lincs/#/Download

Up-regulated or higher (246):
ABHD10, ADD3, ADORA2B, AGA, AK4, AKAP12, AKR7A2, AKR7A3, ALDH5A1, ALDH9A1, ANP32E, AOC1, APOBEC3G, ARMCX6, ASB13, ASH2L, BAMBI, BBOX1, BIRC5, BNIP3L, BPHL, BUB3, CA12, CALML3, CBR3,
CCDC85B, CCL19, CCL20, CCL5, CCNB1, CD2, CD3D, CD3E, CD48, CDC20, CDK14, CDKN1B, CEACAM5, CFDP1, CHMP6, CHST2, CIAO3, CIRBP, CKS2, CLEC11A, COL1A2, COL3A1, COL6A3, CRLF1, CRYBG1,
CSTA, CTNNB1, CXCL12, CXCL3, DCXR, DDIT4, DEFB1, DHRS3, DLGAP5, DPEP1, ECI2, EEF1B2, EIF5A, ENO2, ENOPH1, ERLIN2, EVI2A, F2R, FAM162A, FAM171A1, FLOT2, FNTA, FST, FSTL1, GABRP,
GALNT6, GDF3, GLDC, GLRX5, GLTP, GMDS, GNG7, GPX4, GSTZ1, GTPBP8, GUK1, GYPC, GZMK, HAL, HLA-DOB, HMG20B, HMGB2, HMGB3, HMGN4, HNRNPL, HPF1, HS2ST1, HSDL2, HTRA1, ICAM2,
IER3IP1, IFT52, IGFBP2, IMPA2, ITM2C, JCHAIN, KLRB1, KRCC1, KRT1, KRT14, KRT15, KRT16, KRT5, LCN2, LEFTY1, LGALS2, LMNB1, LMO4, LSM1, LSM2, LSM5, LTA4H, LTB, LYZ, MAL,
MARCKSL1, MAT2B, MCUB, MCUR1, MDK, MME, MMP1, MRPS10, MT1G, MT1H, MT1HL1, MT1X, MTMR11, MUC5AC, MYBL1, MZB1, NAT1, NCAPG2, NCK1, NDN, NDUFS7, NEK2, NLRP2, NMT2, NMU,
NQO1, NQO2, NRGN, NTS, NUCKS1, NUDT11, NUP37, NUSAP1, NVL, NXT2, ODC1, PADI2, PCCB, PDZK1IP1, PI3, PKP1, PLAAT4, PLAC8, PLBD1, PLIN3, PLPBP, PNMA2, POLE2, POLE3, POU2AF1,
PPIH, PPP3CB, PRDX4, PRKACB, PRKAR2B, PRPF4, PSMB9, PSMD10, PSRC1, PTGES, PTTG1, PTX3, PUF60, QRSL1, RARRES1, RBM3, RFC5, RNF138, RPIA, RPL14, RPL36, RPP40, RPS4Y1, RPS5, RPS9,
RRAS2, S100A12, S100A7, S100A8, SEPHS1, SERPINB3, SERPINB4, SERPINB9, SERPINE2, SET, SH3BGRL, SIRT5, SLAMF7, SLC2A4RG, SLC35A5, SLC3A1, SMAGP, SNCA, SPARC, SPATS2, SPINK5, SPRR2B, SRGN, SRPX, STEAP1,
TCEA1, TECR, TFDP1, TFF1, TFF3, TFPI, TGFA, TMEM14B, TMEM38B, TMEM45A, TMT1A, TNFAIP8, TNFRSF17, TOR3A, TPX2, TUBB2A, UBR7, VCAN, VRK1, VTCN1, ZNF185

Down-regulated or lower (246):
ABAT, ABCB1, ACP5, ACSL1, ADAMTS1, ADH1B, AHR, AMOTL2, ANKRD10, ANKRD11, ANXA3, ARHGEF3, ARPP19, ASPH, ASS1, ATF3, ATP6AP1, ATP6V1C1, BCL6, BEX4, BID, BRD4, C1QA, C1QB, CADM1,
CCDC6, CCL2, CCN3, CD14, CD163, CEACAM6, CFB, CHGA, CHGB, COBLL1, COL11A1, CRISP3, CTSA, CUX1, CYP4B1, DAAM2, DDX21, DHRS2, DHRS7, DKK1, DLC1, DNAJA1, DST, DUSP10, DUSP2,
DUSP3, EDNRB, EGR1, EGR2, ELF4, EPB41L3, ESRP1, ETS1, FILIP1L, FIS1, FMOD, FOSB, FRY, GADD45A, GALNT2, GCG, GLS, GNAS, GOLGA8A, GOLIM4, GPATCH8, GPC3, GPNMB, GPX3, GRIA2,
GRN, GSN, GUCY1A1, GULP1, HMOX1, HSD17B2, HSD17B6, HSPA1A, HSPA6, HSPB8, HSPH1, IFIT1, IGF2R, IL13RA2, IL1R1, IL1R2, INPP4B, INPP5A, INSM1, IRAK1, IRS2, ITGAM, ITGB6, KANK1, KCNK1,
KCNK3, KIF5B, KLF6, KLF7, KLF9, KRT7, KTN1, L1CAM, LAMC2, LEF1, LEPROT, LGALS3BP, LIMCH1, LITAF, LPIN1, LRRFIP1, LYPD1, MAN2A1, MAP7, MBNL2, MBP, MECOM, MEIS1, MEST, MET,
MFAP4, MFAP5, MGLL, MMP2, MPDZ, MPPED2, MPZL2, MS4A4A, MX1, MYC, NFASC, NIT1, NLGN4X, NPTN, NR4A1, NR4A2, OBSL1, ORMDL2, OXA1L, PCDH17, PCSK1, PDE4DIP, PDGFD, PDZRN3, PEG10,
PFKFB3, PHACTR2, PHIP, PI4KA, PIGG, PLA2G2A, PLEKHM1, PLXNB2, PON3, PPL, PPP1R15A, PSCA, QPRT, RANBP2, RBP4, RBPMS, REC8, RET, RHOBTB3, RNASE1, RND3, RNFT1, RPS6KA3, RTN2, RTN4,
SAMD4A, SCARB2, SDC2, SENP6, SERINC1, SERPING1, SGCE, SH3BP4, SIK1, SLC19A2, SLC1A3, SLC20A1, SLC25A13, SLC2A5, SLC38A1, SLC75A1, SLC7A6, SLCO4A1, SMAD7, SMARCC2, SOWAHC, SOX11, SPATS2L, SPON1, SPR,
SPRED2, SPRY1, SPRY2, SST, ST6GALNAC5, STAM, STAT6, STK10, STK26, STMN2, SUSD6, SV2C, TARP, TASOR2, TCIM, TCTA, TENT4A, TENT5A, TFRC, TGFBI, TGM2, TIMP3, TIPARP, TM4SF1, TMOD1,
TMPRSS2, TNNC1, TNS3, TP53BP2, TPBG, TPD52L1, TSC22D2, TTN, UPK3B, USP47, USP6NL, UTP14A, VCL, VGLL4, VLDLR, VSIG4, WASL, WDR19, ZBTB10, ZMIZ1, ZNF331
